LJP009 HCC515 24H-ON-01910-0.37
Homo sapiens, Enrichr library LINCS L1000 Chem Pert

Set type: genes differentially expressed after treatment with a drug or compound
Resource: https://clue.io/

Up-regulated or higher (63):
ANPEP, APOD, AQP1, AREG, AXL, CALD1, CAV2, CAVIN1, CAVIN2, CCN1, CCN2, CDC20, CDKN2C, CLIC4, CNN1, COL14A1, COL9A3, CSRP1, DKK1, DPT, EFEMP1, EPCAM, F2RL1, FABP4, FBLN1,
FBN1, FERMT2, FGF9, FHL1, FOSL1, GLIPR1, GPX3, IGF1, IGF1R, IGF2BP3, IGFBP6, ITGA6, JAG1, KIF14, KLHL21, LRIG1, LYVE1, MFAP5, MT1E, MYB, MYH11, MYO5C, OGN, PCDH9, PLA2G2A,
PLK1, SELE, SLIT2, SMTN, SORBS1, SRPX, TCTN1, TGFBR2, THBS1, TIMP3, TPM1, TUBB2A, WSB1

Down-regulated or lower (33):
- AKR1B1 (aldo-keto reductase family 1 member B)
- ALDH3A2 (aldehyde dehydrogenase 3 family member A2)
- AQP3 (aquaporin 3 (Gill blood group))
- BEX1 (brain expressed X-linked 1)
- CADM1 (cell adhesion molecule 1)
- CEACAM6 (CEA cell adhesion molecule 6)
- CYB5A (cytochrome b5 type A)
- DNAJC12 (DnaJ heat shock protein family (Hsp40) member C12)
- EEF1A2 (eukaryotic translation elongation factor 1 alpha 2)
- EIF4G1 (eukaryotic translation initiation factor 4 gamma 1)
- ERBB2 (erb-b2 receptor tyrosine kinase 2)
- FADS1 (fatty acid desaturase 1)
- GPNMB (glycoprotein nmb)
- HBB (hemoglobin subunit beta)
- HOXA10 (homeobox A10)
- IFITM1 (interferon induced transmembrane protein 1)
- IGFBP5 (insulin like growth factor binding protein 5)
- MMP11 (matrix metallopeptidase 11)
- NEBL (nebulette)
- PCNA (proliferating cell nuclear antigen)
- PDLIM1 (PDZ and LIM domain 1)
- QPCT (glutaminyl-peptide cyclotransferase)
- RETREG1 (reticulophagy regulator 1)
- S100A9 (S100 calcium binding protein A9)
- SEL1L3 (SEL1L family member 3)
- SHC1 (SHC adaptor protein 1)
- SLC5A6 (solute carrier family 5 member 6)
- SPARC (secreted protein acidic and cysteine rich)
- SRD5A1 (steroid 5 alpha-reductase 1)
- TRIP6 (thyroid hormone receptor interactor 6)
- VCAN (versican)
- YTHDF1 (YTH N6-methyladenosine RNA binding protein F1)
- ZNF274 (zinc finger protein 274)
